Organism: Mus musculus
Source: Enrichr library RNAseq Automatic GEO Signatures Mouse
Set type: genes differentially expressed between conditions of a GEO RNA-seq study

Up-regulated or higher (250):
Atp13a1, Ubn2, Aopep, Crebzf, AC132444.6, Ttc14, Ptges, Zfp326, Tmem81, Chka, Ulk3, Wdr77, Gm5316, 0610030E20Rik, Shf, Nr6a1, Rhbdl1, Suz12, Dnaja1, Srsf6, Paxbp1, Erdr1x, Eva1a, Gm44821, Usp35,
Xrcc3, Eme2, Aipl1, Wfikkn1, Prdm15, Stfa2, Suco, Nrg4, Cog3, 4930518I15Rik, Scn9a, Orc2, 2700099C18Rik, Cdhr1, Spire1, Sf3b1, Zdhhc20, Slc20a1, Cd83, E4f1, Gm29666, Cdk8, Srsf1, Tnfrsf23, Dus1l,
Impact, Gm43110, Tmem161b, Dcaf10, Slc25a27, G430049J08Rik, Srsf10, Mcc, Fam3b, Snhg16, Krt17, Ccnyl1, Sec63, Nsun5, Neurl3, Adpgk, Pla2g4e, Ercc6, Nktr, GM21750, Spaca6, Wdr31, 5330438D12Rik, Fam193b, Clptm1l,
Otud7a, Rbak, Snx22, Caml, Fancd2, Abhd17b, Prpf38b, Gm15459, Catsperg1, Sprr2d, Calm5, Myo19, Eif4ebp3, Brd8dc, Artn, Mtcp1, Fnbp1l, Fnbp1, Pkmyt1, 9430015G10Rik, Ceacam1, Sfi1, Tnfrsf26, Sptbn5, Tnfrsf18,
E2f5, Notch2, Gm37515, Myzap, Tbk1, Skint4, Hsd17b14, Ttll4, Zmynd15, Nrg1, Xcr1, Aoc2, Kif21b, Pitpnm3, Rhbdf2, Gm6793, Pnpla6, Ccdc30, Luc7l, Mst1r, Dock6, Trim39, Il1r1, Fam8a1, Slc35b3,
Plaa, Cxcl16, Arfip2, Tnfrsf4, Tmem181b-ps, Tmem72, Txlng, Tacc3, Prpf39, Hpgds, Etnk1, Cdc25b, Entpd7, Tardbp, Klk6, Purb, Washc4, Malt1, Drc1, Gm42669, Zwint, Ahcyl1, Rbm4b, Ip6k2, Cenpa,
Fhl2, Lpgat1, Tcirg1, Gmeb2, Krt75, Cd209c, Xkr6, Tnfsf13b, Nopchap1, Fdxacb1, Gmip, Tor1b, G2e3, Srsf2, Gm57858, Slc6a14, Krt16, S100a9, Ttll3, Rdh1, Hps3, Zc3h11a, Ccnl1, Usp48, Rnpc3,
Hypk, Zfc3h1, Clcf1, Las1l, Utp14b, Flnb, B3gat2, Ankle1, Khdc4, Ifi209, Mettl28, Bub1, Zfp488, Slc38a6, Stap1, Homer3, Sprr2g, Epha4, Bora, Pigm, Slc17a9, Timm8a1, Tnip2, Nus1, Gnrh1,
Pmaip1, Yrdc, Nras, Tmem39a, Ube2i, Slc7a6os, Ralgapa2, Bicd1, Mark3, Gm11879, Epgn, Ddb2, Sprr2f, Wdr4, Mrgbp, Slc25a25, 2410002F23Rik, Zc3h7a, Chuk, Upk3bl, 5730480H06Rik, Btg3, Hinfp, Rad51ap1, Gm17022,
Setd4, Ccp110, Naa16, Trip11, Mpg, Nvl, Gm13722, Tmed7, Msh5, Pik3r3, Gm21769, Alkbh1, Ints2, Mlh1, Psmd11, Dgkq, Ammecr1, Cers4, Pan2, Smg1, Tgfbr3l, Slc39a10, Flvcr2, Donson, Kif24

Down-regulated or lower (250):
1600014C10Rik, 9330159F19Rik, Abcd2, Abi3bp, Acad12, Adamtsl4, Add3, Adsl, Agtpbp1, Aldh1b1, Aldh2, Anapc5, Ano10, Ano5, Aox1, Ap1s2, Apol6, Arl3, Armh4, Asb15, Asb16, Atrnl1, Atxn1, Bak1, Bckdk,
Bcl6, Bcs1l, Bltp2, Bmp4, Bphl, Bzw2, C1qa, C1qb, C1qc, Cacna1a, Cacna2d3, Calhm5, Capns1, Card19, Cavin3, Ccdc80, Ccpg1, Cd163, Cd200, Cdnf, Clec3b, Clybl, Cntfr, Coa3, Cog6,
Col8a1, Coq7, Coq8a, Cpe, Cpped1, Cpq, Crhr2, Crip3, Cryz, Csgalnact2, Cuedc1, Cuedc2, Cyb5r3, Cyp27a1, Dcn, Ddit4l, Dkk3, Dnajc28, Dpt, Drc8, Dst, Dtx3l, Dym, Ecsit, Eepd1,
Egfl6, Egln1, Ehd3, Eif4e3, Enox2, Enpp2, Exoc4, Fam124a, Fech, Fkbp5, Fmo5, Fzd4, G3bp2, Gatd3a, Gbe1, Ggact, Ggta1, Ghr, Gid4, Gm5559, Gna14, Golga4, Got1, Got2, Grb14,
Gyg1, H2az2, Hadh, Higd2a, Hsd17b8, Hspa2, Hspb6, Idh3b, Idh3g, Igfbp7, Ilrun, Insyn1, Insyn2b, Ipo13, Itgb5, Itgb6, Ivd, Kbtbd12, Kcna7, Kcng4, Kcnj12, Kcnj2, Keap1, Khdrbs3, Kif28,
Klc2, Klf9, Klhl23, Klhl38, Krt13, Lgals9, Lpin1, Lrpap1, Lsamp, Lurap1l, Lynx1, Mamdc2, Map3k20, Mccc2, Mdh2, Me3, Mettl21e, Mettl22, Mn1, Mpnd, Msrb2, Mtfp1, Mybph, Myoz3, Narf,
Naxe, Ndrg2, Ndufa10, Ndufa8, Ndufb10, Ndufv1, Neu2, Nova1, Nqo2, Ntf3, Ntn4, Nutf2, Oma1, P4ha1, Park7, Parp3, Pcp4l1, Pdk4, Phyh, Pik3r1, Pknox2, Plaat1, Plaat3, Plac9, Plekhb1,
Plekhf1, Plin3, Pln, Ppp1r3b, Ppp2r3a, Ppp3cc, Pqbp1, Prelp, Prkcq, Prr5l, Ptgr2, Ptprq, Rarb, Rbl2, Rcan2, Rgs5, Rnf10, Rnf6, Rp9, Rps6ka5, Sbk2, Scg3, Scn1b, Scn4b, Sdr39u1,
Selenom, Selenow, Serpinf1, Sesn1, Sfrp1, Sfrp4, Sh3kbp1, Siae, Sirt2, Sirt5, Slc20a2, Slc25a12, Slc30a2, Slc43a3, Slfn3, Smtnl1, Snai3, Snrpn, Sod2, Sod3, Sorbs3, Sorl1, Ssh2, Suox, Svip,
Synm, Tcaim, Tcea3, Timp3, Tle5, Tmem143, Tmem52, Tpd52l1, Trhde, Trip10, Ttc33, Tufm, Txlnb, Ucp2, Uqcc3, Vegfb, Vps4a, Wbp1, Wfs1, Zbtb14, Zbtb38, Zfp106, Zfp385c, Zfp703, Zfp78

Gene list: Changes Krt13 Knockout Tongues GSE145215 1
Study: GSE145215
